K562 PD98059 1ΜM 24H
Homo sapiens, Enrichr library Sciplex Drug Perturbation Signatures 2025

Set type: genes differentially expressed after treatment with a drug or compound
Resource: https://jaspar.elixir.no/

Up-regulated or higher (499):
AAK1, ABCB1, ABHD5, ABL2, ACER3, ACLY, ACSM3, ACTG1, ACYP2, ADGRV1, ADRM1, AFTPH, AGAP1, AK2, AKAP10, ALDH1A1, AMOTL1, ANAPC16, ANKRD12, ANKS1A, ANO10, ANXA11, AP2B1, APBB2, APPBP2,
ARAP1, ARFIP1, ARGLU1, ARHGAP35, ARHGAP5, ARHGAP6, ARHGEF2, ARID1A, ARID3A, ARID4B, ATAD2B, ATF6, ATF7IP2, ATM, ATP5F1B, ATP5MC1, ATP6V0E1, ATPSCKMT, ATRX, ATXN7L1, AUH, BCAS3, BCAT1, BCL2L1, BCLAF1,
BIRC6, BLTP1, BMP2K, BRINP3, BSG, BTBD7, CACUL1, CALN1, CALR, CALU, CAMTA1, CAPN7, CAPZA1, CAPZB, CBX5, CC2D1A, CCDC18, CCDC88A, CCT4, CD46, CD47, CDC16, CDC42BPA, CDC42SE1, CDK13,
CDK19, CDK6, CDKAL1, CEP350, CEP95, CFH, CFLAR, CHAF1A, CHD1, CHD4, CLASP1, CLCN3, CLIC1, CLIC4, CLSPN, CLYBL, CMC4, CNKSR3, CNTNAP2, COLGALT1, COMMD1, CPED1, CPQ, CRADD, CREB1,
CRTC3, CUTA, CUX1, DAAM1, DCAF7, DDIT4, DENND1B, DENND6A, DENR, DHCR7, DHX40, DNAJC1, DNPEP, DOCK8, DPM1, DSCAM, DSPP, DYNC2I1, EEF2K, EFTUD2, EHBP1, EIF3K, EIF4G3, ELF2, ELOVL5,
ELP4, EPC2, EPHA4, EPRS1, ERC2, ERN1, ESYT2, EXOC6, EZR, F8, FAM117A, FAM13A, FARS2, FBXL13, FBXL17, FBXL4, FBXO11, FBXO17, FNBP1, FTL, FUS, GALNT10, GATAD2A, GDI2, GEN1,
GLG1, GLIS3, GNPDA1, GOLGB1, GOLM2, GON4L, GPATCH2, GPBP1L1, GPC5, GPCPD1, GPR158, GRB2, GRIN2D, GTF2IRD2B, GTF3C1, GYS1, H2AZ1, H4C8, HEATR5B, HERC2, HERC4, HIP1, HLCS, HMGCS1, HNRNPA1,
HNRNPU, HOOK3, HUWE1, IGF2BP1, IGSF1, IKBIP, IMMP2L, INTS6, IQGAP1, IQGAP2, ITPR2, ITSN1, IWS1, JMJD1C, JTB, KATNIP, KBTBD2, KDM2B, KDM4C, KDM5B, KIF13A, KIF2A, KIF5B, KLHL20, KLHL22,
KTN1, LAPTM4B, LAPTM5, LARP1, LIMA1, LIMS1, LMNA, LRCH3, LRIF1, LUC7L3, MACROH2A1, MAN1A1, MAN1A2, MAP1B, MAP4, MAPK6, MAPKBP1, MARCHF1, MBNL2, MCM3AP, MDK, MED12, MED13, MED13L, MED23,
METTL15, MIER1, MIS18BP1, MKNK1, MLH1, MLXIP, MOB1A, MPHOSPH9, MRPL1, MRPL13, MSMO1, MTF2, MTHFR, MTMR12, MUSK, MYCBP2, MYO3B, NAMPT, NARS2, NBAS, NCAM2, NCOA1, NEK7, NEMF, NF1,
NIBAN1, NOL10, NPLOC4, NR6A1, NT5C3A, NUCB2, NUDT3, NUDT4, NUF2, NUP58, ODF2, OIP5, ORC4, OSBPL9, OTUD5, OXSR1, P4HA1, PA2G4, PABPC1, PACS1, PAFAH1B2, PARP1, PARP4, PATL1, PCDHB16,
PCMTD1, PCNT, PCSK6, PDE4D, PDIA3, PDIA6, PDPR, PEAK1, PHF19, PHLPP1, PHTF2, PIAS1, PICALM, PIKFYVE, PKP4, PLCL1, PLEC, PLEKHA5, PLEKHA8, PLEKHM2, PMEPA1, PNISR, POGZ, POLK, POM121,
POTEF, PPHLN1, PPM1E, PPM1F, PPP1R12A, PPP1R9B, PPP2R5E, PPP4R1, PRDM2, PRKAR2B, PRKCQ, PRKX, PRR11, PRRC2B, PSMA5, PSMD7, PSMD8, PSME3IP1, PTDSS2, PTER, PTP4A2, PTPN4, PTPRJ, R3HDM2, RAB10,
RAB31, RAB35, RAB3GAP1, RAB6A, RAB8B, RAD23B, RAD51B, RAP1A, RBM15, RBM39, RBMX, REPS1, REST, RNASE3, RNF149, RNF187, ROBO2, ROCK2, RPL10A, RPL11, RPL13A, RPL14, RPL15, RPL23, RPL27,
RPL30, RPL37, RPL37A, RPL6, RPL7A, RPLP0, RPLP1, RPS12, RPS17, RPS29, RPS3, RPS5, RPS8, RPSA, RRBP1, RSRP1, RTN3, RTN4, RUNX1, RYBP, SAE1, SAMSN1, SBNO1, SCAF11, SCAMP2,
SCD, SCFD1, SCN9A, SEC24D, SENP5, SERPINA2, SERPINB6, SERPINB9, SERTAD2, SESN2, SET, SETD3, SETD5, SF3B1, SFPQ, SGPP1, SLC25A12, SLC2A3, SLC31A1, SLC38A1, SLC38A10, SLC44A5, SLC6A4, SLC7A11, SLC7A5,
SMAD2, SMC4, SMC6, SMCHD1, SORBS1, SORCS1, SORT1, SOS2, SPG11, SQLE, SQSTM1, SSH2, SSR1, SSR3, ST3GAL3, ST6GAL1, STAG2, STARD4, STAT5B, STIM1, STK24, STX18, STXBP5, SUFU, SYAP1,
SYNGAP1, SYT1, TAF12, TAFA2, TAGLN2, TANC2, TARS1, TBCA, TCEA1, TCF12, TENT2, TET1, TGFB1, THOC2, THSD4, TIAM2, TLE5, TLK1, TMCO1, TMEM120B, TMEM165, TMPO, TNFRSF10B, TNRC6A, TNRC6B,
TOM1L2, TP53BP1, TRA2B, TRAFD1, TRAM1, TRAP1, TRIM37, TRIM56, TTC28, TUBGCP4, TXN2, TXNIP, UBA1, UBA2, UBC, UBE2D3, UBE2K, UBL4A, UBR4, UHRF2, USP14, USP8, VDAC2, VEZT, VPS13B,
VPS13C, VPS13D, VPS54, VWDE, WDR37, XPO1, XRN1, YEATS2, YWHAB, YY1AP1, ZBTB44, ZER1, ZMYM2, ZNF124, ZNF217, ZNF236, ZNF282, ZNF292, ZNF451, ZNF644, ZNRF1, ZRANB3, ZSWIM6, ZZZ3

Down-regulated or lower (498):
ABCA7, ABCB10, ABHD18, ABL1, ACACA, ACBD6, ACIN1, ACO1, ACTN4, ACTR2, ACVR1, ADARB1, ADAT2, ADCY8, ADGRE2, ADGRE5, ADIPOR2, AFDN, AFG2A, AFG3L2, AGAP3, AGO1, AGPS, AHDC1, AHI1,
ALDH1A2, ANAPC1, ANK1, ANKMY2, ANKRD11, ANKRD17, ANKRD27, ANP32B, ANXA2, AP1G1, AP3B1, ARFGEF2, ARHGAP18, ARHGAP21, ARHGAP24, ARID2, ARL15, ASH1L, ASPH, ASPM, ATAD3A, ATAD5, ATG5, ATL3, ATP13A3,
ATP1B3, ATP2C1, AVL9, B4GALT5, BACH2, BCR, BFAR, BICD1, BLTP2, BLTP3B, BPTF, BRCA2, BRD4, CAB39, CAMKMT, CANX, CAPN2, CAPRIN1, CAPZA2, CASS4, CATSPERB, CBFA2T2, CBL, CCAR1, CCSER2,
CDC14A, CDC27, CDC42SE2, CELF1, CENPE, CENPP, CEP170, CEP192, CEP295, CEP57L1, CEP83, CEP85, CERS6, CHEK1, CHKA, CHST11, CKAP5, CLASP2, CLNS1A, CNOT10, COA7, COASY, COG4, COG5, COPA,
COPE, CORO1C, COX5B, CR1L, CREB5, CRKL, CRY1, CSNK2A2, CTBP2, CTPS1, CUL2, CUL4A, CYRIB, DCAF12, DCAF13, DCAKD, DCHS2, DCLRE1C, DDX54, DIAPH1, DIP2B, DNA2, DNAH14, DNAJC5, DNAJC6,
DNMT3B, DOCK2, ECPAS, EEA1, EEF2, EGLN1, EIF2S3, EIF3H, EIF5AL1, ENO1, ENPP3, EPB41, ERI3, ESF1, EVL, EXOSC8, EZH2, FAF1, FAM168A, FAM168B, FAM184A, FAM193A, FAM78A, FAR1, FASTKD1,
FBXL5, FBXO28, FBXO42, FBXW11, FBXW7, FER, FKBP5, FLNA, FNIP2, FOXK2, GALNT2, GANAB, GAPVD1, GATA1, GFPT1, GGA2, GMPR, GNL2, GOLGA2, GOLGA4, GOPC, GPATCH4, GPHN, GPHRA, GPR107,
GRK3, GSPT1, GTF2F2, GTF2I, H1-10, HBE1, HBG2, HBZ, HDAC2, HDLBP, HIC2, HMGA1, HMGCR, HOMER1, HOMER2, HP1BP3, HS2ST1, HSP90AB1, IGF2BP3, ILRUN, IMMP1L, INSIG1, INTS1, IPO5, IPO7,
IPO9, IQGAP3, IRAK1, IREB2, ITFG1, ITFG2, ITGA5, JAK2, KCNMB3, KEL, KIAA0232, KIAA0319L, KIAA1328, KIF14, KIF16B, KLF3, KLHDC4, KMT2A, KMT2C, KMT2E, KPNA6, KYAT1, LARS2, LBR, LCLAT1,
LDLRAD3, LMTK2, LOC112694756, LONP2, LRBA, LRPAP1, LRRC69, LRRFIP2, LSM12, LTBP1, LYRM4, MACF1, MAD1L1, MAML1, MAML2, MAP3K20, MAP3K4, MAPK1, MARK4, MAST4, MCAM, MCCC1, MCF2L2, MCPH1, MCU,
MDC1, MDH2, MDN1, MED15, MEF2C, MEIS2, MELK, METTL8, MFSD2B, MIA3, MINDY2, MKLN1, MMS22L, MRPL3, MRPS25, MRPS27, MRRF, MSH2, MTCL2, MTFR1, MTMR3, MYH10, MYO18A, MYO19, MYO1D,
N4BP2L2, NAA15, NACC1, NAE1, NCAPG2, NCOR2, NCR3LG1, NDUFV1, NEB, NEMP1, NFIA, NIBAN2, NKTR, NOL9, NR2C1, NR3C1, NRDC, NUDC, NUP210, NUP214, NUP54, NUP98, OAZ1, OLA1, OSBPL3,
PAQR3, PBRM1, PCMT1, PCNP, PCSK7, PDE8A, PFKFB3, PHACTR4, PHF12, PHKB, PHYKPL, PIBF1, PIGG, PIP5K1B, POT1, PPA2, PPIB, PPIP5K2, PPP3CC, PPRC1, PRKAR2A, PRKCA, PRKCB, PRKCSH, PRKDC,
PRMT3, PRNP, PRR16, PRRC2C, PSMB7, PSMD5, PTCD3, PTGES2, PTGES3, PTK2B, PUM1, PXMP4, QPCTL, RAB11A, RAB2A, RAI14, RARS1, RBBP4, RBL1, RBM10, RCL1, RELN, RERE, RESF1, RFX7,
RHAG, RHBDD1, RHOT1, RIPOR3, RNF10, RNF216, RNF24, RO60, RPAP1, RPL12, RPL28, RPLP2, RPRD2, RPS6KA3, RPS6KC1, RREB1, RRP36, RYK, SACK1A, SAMD4A, SAMD4B, SARS2, SBF2, SCAF4, SCAND3,
SCAPER, SCARB1, SCFD2, SEC13, SEC22C, SEC24B, SEC31A, SELENOI, SEPTIN11, SETD2, SETDB1, SF3B2, SF3B3, SGMS1, SH2B3, SHPRH, SIPA1L1, SLC20A2, SLC25A16, SLC25A17, SLC25A21, SLC25A25, SLC25A42, SLC29A2, SLC37A3,
SLCO2B1, SLMAP, SMARCC1, SMC1A, SMYD3, SND1, SNRPC, SNX3, SOS1, SPAST, SRPK2, SRRM1, SRSF3, ST3GAL2, ST8SIA6, STAT3, STAU1, STIP1, STON2, STRBP, TAC4, TAF15, TAF3, TAOK1, TASOR2,
TBC1D14, TBC1D22B, TEAD1, TEX10, TFCP2, TFR2, TGFBR3, TIMP1, TK1, TLN1, TMED8, TMEM131L, TMEM135, TMEM168, TMEM181, TMSB10, TNKS, TONSL, TPR, TRIM27, TSC22D2, TTC7B, TYW1B, UBA6, UBE2L3,
UBE3C, UBE4B, UBP1, UBR1, UBR3, UBTF, UBXN4, UCHL5, UCK2, UGGT2, UIMC1, UPF3A, USP15, USP32, USP47, VAPA, VARS1, VCL, VKORC1L1, VPS45, VRK1, WAC, WDR43, WWC2, WWOX,
XPR1, XRCC5, XYLB, YES1, ZBTB35, ZBTB38, ZC3H4, ZC3HC1, ZCCHC10, ZCCHC7, ZEB2, ZFAND6, ZFPM2, ZMPSTE24, ZMYM4, ZMYND8, ZNF146, ZNF274, ZNF398, ZNF586, ZNF609, ZNF785, ZYG11B
